LJP005 MDAMB231 24H-WH-4-025-10
Homo sapiens, Enrichr library LINCS L1000 Chem Pert

Set type: genes differentially expressed after treatment with a drug or compound
Resource: https://clue.io/

Up-regulated or higher (64):
PIR TMT1A KLHL24 TMEM135 PPL TSC22D3 CFI ACKR3 ST3GAL5 CFB FCGBP ADAMTS1 VWA5A BEX1 CBS HEY1 INSIG1 PNRC1 GPNMB ZMIZ1 TUSC3 WBP1L DDIT4 FAM117A SLPI
SULT1C2 SELENOP RAP1GAP FZD7 NUPR1 HERPUD1 SALL2 ST6GAL1 BCAM IL1R1 ARHGEF3 DCLK1 CBLB PBXIP1 MXRA5 PBX1 SQLE MAGED2 TPP1 SDC2 PROS1 SGCE MYCN MXI1 DDR1
C1RL BEX4 RARRES2 CXADR RALGDS CLU HMGCS1 H2AC6 IDH1 ZDHHC11 CRABP2 ADAMTS5 DEPTOR CCNG2

Down-regulated or lower (44):
GPRC5A VRK1 COL13A1 JMJD6 RGS4 TK1 FEN1 CENPU H2AX G0S2 LDHB NAV3 RRM2 ZWINT GLIPR1 TOP2A CAPN2 MCM2 CRIM1 MCM5 MCM3 DKK1 EPHB2 CDC6 DTL
POLE2 SRSF6 CDCA4 MYBL1 FOSL1 CDC20 TMEM158 CSE1L CDK1 CCND1 RFC5 HSPA8 LMNB2 UBE2C SUV39H1 ASF1B RANBP1 GGH CD44
